# pepstatin-4790

Organism: Homo sapiens
Source: Harmonizome dataset CMAP Signatures of Differentially Expressed Genes for Small Molecules
Set type: small molecule perturbation
Association: gene-small molecule associations by differential expression of gene following small molecule perturbation
Measurement: gene expression by microarray

Increased expression (99):
ACSL4 ADORA1 ADRB1 AGAP2 AIM2 ALOX12B AMACR AOX1 B9D1 BGN BMP6 BTRC C2orf72 CACNB1 CALD1 CARD14 CASP10 CASR CD6 CDH4 CEACAM1 CHKB CLDN17 CLIP4 CMKLR2
CNTNAP2 COL10A1 CWC25 DCN DNAI2 EDA EFNA3 ERN1 ESR1 FABP3 FBXO38 FCMR FOXA2 FOXN3 FRMPD1 GABRA2 GIPR HOXB6 HPSE2 HS3ST1 HSPA12A HTR1D IBA57 IFT27 IGHG1
IGL IL1RN INE1 KCNC1 KCNH2 KDM8 KLRB1 LEFTY2 MAP2K5 MCAM MED25 MS4A1 MTCP1 NAA80 NFKB2 PAPPA2 PCDHGB5 PI4K2A PNPLA2 PRIM2 PTPN1 PTPRA PTPRJ PTPRM RAB11B
RAB3IL1 RAD51B REC8 RGS12 RUFY3 SERGEF SIRT5 SIX1 SLA SLCO1B1 SNRPN SOS1 SRC TBX5 TGM2 TMPRSS6 TNFRSF8 TOR4A TPSAB1 TRIM2 TSSK2 ZNF204P ZNF423 ZNF532

Decreased expression (99):
ABCC4 ACIN1 ACTR3B ALKBH4 ANKRA2 ANKZF1 ARHGEF26 B3GALT4 BBC3 BTD CCNL2 CEMIP2 CENPC CISH CLCN5 CLK1 CPPED1 CSRNP2 CST6 CXADR DDX43 DESI1 DNAJC22 DNAL4 ELP3
ENTPD5 ERF FAM120C FBXO22 FGGY FKBP10 FOXA1 FOXRED2 GALK1 GLS2 GNL3LP1 GTF2H4 GTF2I H2AC14 HTR1E IDI2-AS1 IFI6 IFIT1 IL17RA INSIG2 INTS9 IRF1 ITGA3 JRKL KAT2A
KCTD7 KIFAP3 KMT5A LIF LOC642236 LYRM9 MAB21L4 MECR MGC12488 MITF NDUFAF7 NFE2L3 NRTN NUDT18 ODR4 ONECUT2 OR7E47P PCBP4 PLXNA3 PRODH PTPRU RHBDD3 RNF19A RPS6KA3 RUNDC3B
SIK1 SLC25A21 SLC38A12 SNAPC2 SNX16 SPATA7 STAG3L4 TCTN1 TDRD12 TMEM230 TRAPPC2 TRIM25 TSGA10 TSPAN1 TSPYL2 USP18 WDR25 ZNF324 ZNF350 ZNF430 ZNF586 ZNF654 ZNF778 ZNF83
